Organism: Mus musculus
Source: Enrichr library RNAseq Automatic GEO Signatures Mouse
Set type: genes differentially expressed between conditions of a GEO RNA-seq study

Up-regulated or higher (250):
1500011B03Rik 2310009B15Rik Aagab Acp1 Adamts20 Ahcy Alad Anxa5 Arb2a Arhgef25 Barhl2 Bcar3 Bloc1s6 CAAA01147332.1 Capza1-ps1 Carnmt1 Ccdc124 Ccn1 Ccnd1 Ccnd3 Cdc14a Cdkn1c Cfap20dc Cfap418 Chchd2
Cibar2 Ckb Cldn11 Clgn Cndp2 Col18a1 Cox6b2 Crb2 Scp2 Cxcl14 Cyb5r3 D3Ertd751e D830030K20Rik Ddc Dio3 Dipk1c Dlk1 Dll1 Dll3 Dmrtc2 Dynlt1b E2f6 Ednrb Eid1 Elf4
Emx1 Eno1 Ephb3 Erbb2 Exosc9 Fabp7 Fam181a Fancl Fgf15 Fgfr3 Fign Fjx1 Fkbp3 Flrt3 Fndc3c1 Frmd4b Frmpd1 Fzd1 Fzd7 Fzd9 Galk1 Galnt1 Gbx1 Gbx2 Rgs16
Gipc1 Gli1 Glipr2 Glyctk Gm3488 Gm3500 Gm3636 Gm6505 Gm7337 Gm7993 Gm8281 Gm9726 Gnai2 Gpc2 Gpc4 Greb1 Gsx2 Gtpbp10 H2af-ps2 H4c9 Hadh Hba-x Hbb-y Hdac1-ps Hdac6
Hes1 Hes5 Hes6 Hey1 Hint2 Hmga2 Hsd11b2 Hsd3b3 Hsd3b6 Hyal2 Id1 Id4 Ier5l Igdcc3 Igf2bp1 Igf2bp2 Igf2bp3 Igfbp5 Iqgap2 Jun Jund Kel Khdrbs3 Kirrel2 Knop1
Lama1 Lfng Lhx1 Lhx9 Lin28b Lix1 Lmo1 Lpl Lrig1 Lrrc42 Lsm6 Lxn Lyplal1 Mctp1 Mecom Mest Metrn Mkrn3 Mobp Moxd1 Mri1 Mrpl58 Mtch2 Mxra7 Ndufa12-ps
Nes Neurog3 Nhp2 Nkx6-1 Nr2f1 Nr2f2 Nrarp Nuak2 Nxn Onecut1 Otx1 Otx2 Pbx2 Pbx4 Pcnp Pdlim3 Pdzk1ip1 Peg10 Peg12 Pgk1 Pgpep1 Plagl1 Plk3 Plvap Polr2m
Pon2 Ppp1r17 Ppp2r1b Ppp4c Prdm13 Prdx4 Prtn3 Psmb1 Ptx3 Qdpr Rasgrp1 Rbms2 Rcn2 Rem2 Rhpn1 Rnf7 Robo3 RP24-560O24.2 Rpl3 Rps7-ps3 Rtl1 Samd3 Scn11a Sec23b Sfrp4
Shcbp1 Shh Six5 Slc25a17 Slc25a5 Slc43a1 Slc4a1 Smad3 Sncg Snrnp40 Snrpa1 Sox14 Sox3 Sox9 Spata6 Ssbp3 Ssc5d Sst Stac2 Stag3 Stk39 Sulf1 Tagln3 Tal1 Tal2
Tcf7l1 Tent5c Tgfbi Tgif1 Th Thsd4 Tmem254 Tmod4 Tpi1 Trib1 Trim71 Trip6 Trp73 Tstd3 Ttyh1 Txndc5 Ucp2 Ufc1 Vim Vps25 Yap1 Zcchc3 Zdhhc2 Zfp36l1 Zfp423

Down-regulated or lower (250):
2810459M11Rik Abca1 Abcb9 AC139131.1 AC149090.1 Adamts15 Adamts5 Adamtsl1 Adcy3 Adcy8 Adgrb2 Adhfe1 Adora1 AF529169 Afap1l2 Ahcyl Akna Aldh1l1 Aldoc Alk Alpl Amph Aqp4 Atp1a2 Avpr1a
Bend4 Brinp2 Cacnb4 Cacng3 Camk1d Cbs Ccdc80 Cdca7 Cdk14 Cdk19 Cdkl5 Cdkn2c Cers6 Cldn5 Clu Cntnap4 Cntnap5a Cntnap5b Cntnap5c Col28a1 Col4a4 Cplx1 Crhr1 Csnk2a1-ps3 Csrnp3
Cttnbp2 Cux2 Cybrd1 Dchs2 Dclk2 Ddr2 Dgkb Dgkg Dleu7 Dlgap1 Dok7 Dscaml1 Egfr Eln Emp2 Entpd2 Epb41l4a Epha4 Erbb4 Etv1 Fam131c Fam135b Fbln2 Fbxo32 Fgd3
Fgf12 Fgf13 Flvcr2 Fmo1 Fmod Foxo3 Foxp1 Frmd6 Frrs1l Gad1 Galntl6 Gask1a Gfpt2 Gm10182 Gm10340 Gm3095 Gm7658 Gm8116 GM9987 Gnal Gper1 Gpr149 Gucy1a1 Gucy1b1 Gucy1b2
H2-DMb2 H2-Q2 H2-T24 Hbb-bs Hbb-bt Hepacam Hivep3 Hmgcs2 Htr1a Htr3a Htra1 Ifit2 Igf1 Igf2 Ikzf1 Inhbb Inpp4b Inpp5d Itga7 Itm2a Itsn2 Kbtbd11 Kcnc2 Kcnj10 Kcnk2
Kcnq3 Kcns2 Kit Klf15 Klf7 Klhl13 Krt73 Lama5 Lamc2 Lhcgr Lima1 Lmo3 Lratd1 Lypd1 Maf Mal2 Map3k20 Mfge8 Mims2 Mlc1 Mme Mmp9 Mtss2 Nav2 Ncoa1
Ndrg2 Neb Neto1 Nfic Nfix Nin Nkain2 Myc Nos1 Npy1r Npy2r Ntmt2 Nxph2 Nyap2 Ogn Ogt Pcdh20 Pcdhgb6 Pcdhgb7 Pde1a Pde4dip Pdk4 Penk Per2 Phf20l1
Phlda1 Plppr5 Plxna4 Pou3f2 Pou3f4 Ppp1r16b Prelid3a Prkca Prkcb Prrt2 Ptprt Rap1gap Rarb Rassf10 Rbms3 Rgcc Rgs6 Rimkla Rin2 Ripor2 Rlbp1 Rph3a Rps6ka5 Rps7 Rxrg
Sardh Scd4 Scml4 Selenbp1 Selenop Sema3f Sertad4 Sertad4b Sez6 Sh3rf3 Shtn1 Slc1a3 Slc22a8 Gda Slc30a10 Slc38a3 Slc38a5 Slc40a1 Slc6a11 Slc7a14 Slco1c1 Slitrk3 Smarca2 Smoc1 Sox8
Sparcl1 Srgap2 Srp54a St6gal1 St6galnac5 Stra6l Syt4 Tcf4 Tenm2 Tgfb3 Tgm2 Thtpa Tiam2 Tiparp Tmem72 Tns3 Traf1 Trpm3 Ube2ql1 Vtn Zbtb16 Zbtb20 Zeb2 Zfp536 Zfp704

Gene set: E14 Mge Prdm16 Cko GSE159728 1
Study: GSE159728
